Set: Smchd1 Establishment States Chromosome GSE112095 1
Species: Mus musculus
Database: Enrichr library RNAseq Automatic GEO Signatures Mouse
Study: GSE112095
Set type: genes differentially expressed between conditions of a GEO RNA-seq study

Up-regulated or higher (249):
Rpl37, Gm5596, Aph1c, Lrp3, Dgat2, Gm8261, Ctdsp2-ps, Bcl6b, Rbmx2, U2af1, Cul4b, Gm9847, Arhgap31, Ppp1r2-ps2, Smc1a, Alms1, Gm14648, Cstf2, Pcdha7, Gm5784, Zfp979, Rbm3-ps, Gm13680, Stag2, Oasl1,
Gm10073, Acot4, Klra4, Ube2a, Pola1, Slc43a3, Gm10254, Ikbkg, Pcna, Gm8116, Gapdh, Uba1, Gm8894, D630045J12Rik, Slc25a5, BC067074, Ttc39c, 9030624G23Rik, Gm3373, Cenpi, Slfn9, Pcdha9, Rps18, Gm36858, Phf6,
5730507C01Rik, Dpysl4, Gm4204, Gm14326, Pqbp1, Inhba, Rpl7a, Suv39h1, Bckdhb, Gm5815, Nono, Gm5526, Gm21370, Zic5, Gm11868, Prl2c5, Lrtm3, Ccdc22, Rps4x, Mecp2, Med14, Gm3411, Gm2427, Shank2, Hoxc10,
Ap2m1-ps, Gm10243, Peg12, Xiap, Erdr1x, Dynlt1b, Btg3, Ptgr1, Gm14305, Grb14, Ptges, Gm5564, Gm4880, Klra6, Naa10, Pcdha3, Lrrc4c, Col6a3, Fbxo4, Plscr4, Gm13456, Pin4, Chrna7, Gm5931, Ccne2,
Cdca7l, Abcc4, Ly75, Rpl35a-ps4, Ppp1r1a, Serpinb9c, Has2, Slc10a3, Gm14295, Taf1, Psmd10, Rpl35a-ps6, Fmn1, Ruvbl1, Nkrf, Pcdha1, Atg4a-ps, Simc1, Nmral1, Ftsj1, Trap1a, Vax2, Dnase1l1, Lpcat1, Neil3,
Zrsr2, H2-M1, Prl2c3, Gm12138, Gm5539, Prl2c2, Gm6563, Haus7, Zic2, Rps8, Lamtor3l, 2810047C21Rik1, Gm6723, Csf2rb, Yipf6, Tafa5, Steep1, Gpr27, Mmgt1, Atp6v0a4, Gm3558, Cmah, Ccr1, Rps26-ps1, Kcng1,
Ofd1, Tmod2, Gm8806, Cbr3, Fam50a, Npm3-ps1, Atp13a4, Rnf26rt, Gm14296, Ubl4a, Gm14419, Timm8a1, Rps4x-ps, Brinp1, Clec4n, Eno1, Acsl6, Hells, Zbtb33, Tnfrsf23, Gjb3, Tnfrsf26, Pcdha2, Gm12978, Flt1,
Ppp1r2-ps4, Gm3383, Syt13, Nmnat2, Rpsa-ps2, Crmp1, B3gnt3, Gm18757, Gm10288, Apoo-ps, Epop, Gm8206, Gm6457, Pkp1, Lyz1, Gm3636, Zic1, Raet1e, Gm3002, Nopchap1, Ndn, Tmem121, Gm2004, Tma7-ps, Ercc6l,
Timp1, Pcdha4, Dok5, Gm6337, Dut, Rpl35a-ps3, Grem2, Gpkow, Dynlt1a, Rpl14-ps1, Cbx2, Tmem132e, Depdc1a, Pcdha11, Lipm, Gnb1l, Gm7887, Mbtps2, Kif4, Rbm10, Aunip, Mtcl3, Gm2974, Pcdha5, Gm13991,
Gm3194, Marco, Arhgap36, Hmx1, 1810030O07Rik, Pgk1-rs7, Rps13, H2-M9, Gm8546, 1700030C10Rik, Srgap3, Plp2rt, Snx12, Atf7ip2, Pcdha6, Gm6736, Pcdha8, Dcbld1, Pabpc4, Rpl35a-ps2, Gm28503, Blvrb, Gm10476, Rpl10-ps3

Down-regulated or lower (250):
Pcna-ps2, Gm7733, Gm10110, Gm11425, Gm8289, Or51e2, Bche, Loxl4, Fzd4, Csnk2a1-ps3, Pgr, Vgll2, Gm6969, Commd6, Gm7293, Gm9755, RP23-9C19.1, H2-DMa, Aldh4a1, Gja5, Lrp1b, Myh2, Gm7666, Ak3l2-ps, Peg3,
Gm3695, Wnt9a, Nfyc-ps, Rpl7a-ps11, Adamts13, Amd2, Pcdhgb7, Wdr35, Gm15087, Olfml2b, Ablim1, Gm16477, Creb5, Gm9517, Rpl7-ps9, Prss35, Tmem38a, Il11ra3, Pierce1, Gm5763, Gm4875, Rybp-ps, Ubb-ps, Efemp1, Gm15501,
Arhgap28, Acadm, Sema3b, Kank1, Hmga1b, Cdh3, Prickle1, Galnt3, Gm8925, Nrk, Gm6180, Cped1, Gm5837, Itpr1, Sort1, Gstp2, Gm14444, Il18r1, Pkhd1l1, Gm13302, Igfbp3, Shpk, Pdlim3, Hyal1, Zbtb8b,
Gm12929, Gm9432, Tubb4b-ps1, Llph-ps2, Parm1, C2cd4a, Syt10, Angptl1, Atp6v0a1, Syce1, Gm9396, Cdo1, Vnn1, Gstp-ps, Gm5436, Rps18-ps3, Eda2r, Pcsk6, Pcdh17, Sh3rf1, Itm2a, Cd55, Gm5913, Cst9, Hspa1a,
Col4a5, Gm10232, Abat, Smchd1, Gm14292, Sec61bl, Zim1, Lyrm7, Aldh1a2, Wdr89, Apoe, Itgb4, Sell, Gm5898, Gm35013, Plekha7, Gm7334, Rps18-ps6, Msi2, Aox1, Rpl14, Cdc42bpg, Gm7399, Rps26, Hmgcs2,
Glo1, Cdh8, Ccdc42, C130074G19Rik, Alms1-ps2, Eno3, Sostdc1, Gm5499, Tgif2-ps2, Glo1-ps, Bmp4, Selenop, Clec2g, Gm12663, Gm11353, Fgf18, Cwc22rt5, Cntnap3, Npy6r, Gm8226, Ptprd, Tmem181c-ps, Igfbp2, Gm5809, Hcfc1r1,
Hnf1b, Gm4353, Gapdh-ps16, Srsf3-ps, Pitpnc1, Gm4879, Bpgm, Gm27219, Gpr88, Myh11, Tagap, Dlx5, Gm8276, Tcea1-ps1, Plppr4, Itpa-ps1, Chrm2, Tspan13, Gm2399, Gm4735, Gm5424, Gm12669, Gm6467, Gal3st1, Mc2r,
Rpl7a-ps5, Sarnp, Cwc22rt7, Rerg, Hhip, Pcdh20, Slc26a7, Nbea, Gm14138, Slc25a23, Rpl7-ps7, Rpl37rt, Rps12-ps10, Cbarp, Gm11224, Nkain4, Camk4, Eno1b, Micu1, Itga4, Spon2, C1rb, Ccdc3, Ndrg2, Rapgef3,
Ccser1, Dgka, Acta1, Cwc22rt1, Cwc22rt6, Notch4, Gm8494, Wnt16, Rasl11b, F5, Gpc3, Igf1, Mcam, Amd-ps3, Gm10167, Gucy1b1, Prnp, Myom1, Uchl4, Gm7336, Gm28635, Comp, Fbxw9, Gm5619, Gm14403,
Rgs5, Des, Gm7895, Ccdc78, Gm15163, Gm6685, Gm12191, Dnah8, Eng, Cox5b-ps, Muc16, Rps18-ps5, Clec1a, Cwc22rt2, Gm5841, Cwc22rt4, Hoxd13, Moxd1, Gm8797, Rxfp1, Impact, Adamts18, Dipk2a, Gja1, BC002163
